Gene set: CPC013 MCF7 6H-BRD-K41925105-10.0
Species: Homo sapiens
Database: Enrichr library LINCS L1000 Chem Pert
Set type: genes differentially expressed after treatment with a drug or compound
Resource: https://clue.io/

Up-regulated or higher (45):
FAIM, MBNL1, PRKAR1B, CNTN1, COL4A3, FOXC2, CAMSAP1, DSG2, CBFA2T2, DICER1, AKR1C1, COPZ2, STIMATE, BAIAP2, DGCR11, HSPH1, PRKAR1A, ASRGL1, MELK, HOMER2, SIRT3, HNF4G, TCF20, PHGDH, KAT7,
ADH5, P4HA2, CDH3, C6orf62, KHDRBS3, RERGL, AMACR, CCDC59, PRCP, ATP6V0E2, ZC3H7B, C11orf71, CCL25, AURKA, PRY, SPAG7, ZNF586, IGHM, ARID5B, HSP90B1

Down-regulated or lower (38):
- AAGAB (alpha and gamma adaptin binding protein)
- ACTL7A (actin like 7A)
- ADSS2 (adenylosuccinate synthase 2)
- AHNAK (AHNAK nucleoprotein)
- ALDH9A1 (aldehyde dehydrogenase 9 family member A1)
- ALDOA (aldolase, fructose-bisphosphate A)
- ALOX5AP (arachidonate 5-lipoxygenase activating protein)
- APOE (apolipoprotein E)
- ATP8B2 (ATPase phospholipid transporting 8B2)
- BCKDHB (branched chain keto acid dehydrogenase E1 subunit beta)
- CCL17 (C-C motif chemokine ligand 17)
- CEND1 (cell cycle exit and neuronal differentiation 1)
- CEP164 (centrosomal protein 164)
- CES3 (carboxylesterase 3)
- CHODL (chondrolectin)
- CLEC1B (C-type lectin domain family 1 member B)
- COPB2 (coat protein complex I subunit beta 2)
- COX7C (cytochrome c oxidase subunit 7C)
- CPA2 (carboxypeptidase A2)
- CSTF1 (cleavage stimulation factor subunit 1)
- DNASE1L1 (deoxyribonuclease 1 like 1)
- ESRRA (estrogen related receptor alpha)
- FCER1G (Fc epsilon receptor Ig)
- HOXA11 (homeobox A11)
- IDUA (alpha-L-iduronidase)
- ITPR2 (inositol 1,4,5-trisphosphate receptor type 2)
- KCNK15 (potassium two pore domain channel subfamily K member 15)
- NALF2 (NALCN channel auxiliary factor 2)
- NEU2 (neuraminidase 2)
- PLEKHH3 (pleckstrin homology, MyTH4 and FERM domain containing H3)
- SLF2 (SMC5/6 complex localization factor 2)
- TALDO1 (transaldolase 1)
- TANC2 (tetratricopeptide repeat, ankyrin repeat and coiled-coil containing 2)
- TAPBPL (TAP binding protein like)
- TCF12 (transcription factor 12)
- WASF3 (WASP family member 3)
- ZNF329 (zinc finger protein 329)
- ZSCAN32 (zinc finger and SCAN domain containing 32)
